Set: LJP005 BT20 24H-geldanamycin-0.37
Species: Homo sapiens
Database: Enrichr library LINCS L1000 Chem Pert
Set type: genes differentially expressed after treatment with a drug or compound
Resource: https://clue.io/

Up-regulated or higher (72):
RYBP BLMH LOX LTF AUTS2 GLUL GOLT1B HSPA6 RGS2 DLK1 GPC3 MOXD1 SLC12A7 HSPA4L LAPTM5 DNAJB1 RPS4Y1 BEX1 SERP1 HSPD1 CCL20 UGCG SERPINH1 OXTR QPRT
TMED9 HSPA8 NPC2 DNAJA1 GLIPR1 GHITM NPTX2 ARL1 RPL31 HERC5 PRUNE2 TSPAN13 CALU EIF4B FXR1 HSPB8 MSMB YME1L1 TXNIP AHSA1 KDM5A RPL22 MAOA ENPP2 PLK1
BCHE CITED2 CDK19 KDM3A COL2A1 GPNMB JMJD6 FKBP10 PLA1A AURKA CCDC28A MICB BAG3 HSPA1A TMEM45A ACSL1 MLPH RORA NUPR1 CPD MBP ELOVL5

Down-regulated or lower (96):
- S100A9 (S100 calcium binding protein A9)
- AKR1B10 (aldo-keto reductase family 1 member B10)
- ABCC3 (ATP binding cassette subfamily C member 3)
- CAPN1 (calpain 1)
- ITGB4 (integrin subunit beta 4)
- ATF3 (activating transcription factor 3)
- PNP (purine nucleoside phosphorylase)
- FERMT1 (FERM domain containing kindlin 1)
- IER3 (immediate early response 3)
- PALLD (palladin, cytoskeletal associated protein)
- TNFRSF12A (TNF receptor superfamily member 12A)
- HMOX1 (heme oxygenase 1)
- PHLDA2 (pleckstrin homology like domain family A member 2)
- THBS1 (thrombospondin 1)
- MARCKSL1 (MARCKS like 1)
- SLC37A4 (solute carrier family 37 member 4)
- ITGA6 (integrin subunit alpha 6)
- CYP1B1 (cytochrome P450 family 1 subfamily B member 1)
- CAV2 (caveolin 2)
- SCAND1 (SCAN domain containing 1)
- PFKP (phosphofructokinase, platelet)
- ALOX5 (arachidonate 5-lipoxygenase)
- LIMCH1 (LIM and calponin homology domains 1)
- AREG (amphiregulin)
- ABLIM1 (actin binding LIM protein 1)
- SERPINB5 (serpin family B member 5)
- ZFPM2 (zinc finger protein, FOG family member 2)
- OLFM4 (olfactomedin 4)
- DUOX2 (dual oxidase 2)
- PLAU (plasminogen activator, urokinase)
- AOC1 (amine oxidase copper containing 1)
- DDB2 (damage specific DNA binding protein 2)
- CTTN (cortactin)
- CALML5 (calmodulin like 5)
- CAMK2N1 (calcium/calmodulin dependent protein kinase II inhibitor 1)
- PHLDA1 (pleckstrin homology like domain family A member 1)
- XIST (X inactive specific transcript)
- NID1 (nidogen 1)
- MUC1 (mucin 1, cell surface associated)
- FOSL1 (FOS like 1, AP-1 transcription factor subunit)
- CNIH4 (cornichon family member 4)
- CARD10 (caspase recruitment domain family member 10)
- GADD45A (growth arrest and DNA damage inducible alpha)
- GALE (UDP-galactose-4-epimerase)
- TFPI2 (tissue factor pathway inhibitor 2)
- ID1 (inhibitor of DNA binding 1)
- LMNA (lamin A/C)
- SFN (stratifin)
- GART (phosphoribosylglycinamide formyltransferase, phosphoribosylglycinamide synthetase, phosphoribosylaminoimidazole synthetase)
- VCAN (versican)
- SNAI2 (snail family transcriptional repressor 2)
- TMEM176B (transmembrane protein 176B)
- PHYH (phytanoyl-CoA 2-hydroxylase)
- PRKCD (protein kinase C delta)
- SERPINE1 (serpin family E member 1)
- LGALS3 (galectin 3)
- STEAP3 (STEAP3 metalloreductase)
- AMIGO2 (adhesion molecule with Ig like domain 2)
- INHBA (inhibin subunit beta A)
- GRIA2 (glutamate ionotropic receptor AMPA type subunit 2)
- DMD (dystrophin)
- CDC45 (cell division cycle 45)
- MCM3 (minichromosome maintenance complex component 3)
- RBM34 (RNA binding motif protein 34)
- SLC5A6 (solute carrier family 5 member 6)
- LMCD1 (LIM and cysteine rich domains 1)
- DGKA (diacylglycerol kinase alpha)
- CD24 (CD24 molecule)
- MPZL2 (myelin protein zero like 2)
- SERPINE2 (serpin family E member 2)
- TM4SF1 (transmembrane 4 L six family member 1)
- ACD (ACD shelterin complex subunit and telomerase recruitment factor)
- ANXA3 (annexin A3)
- FLNA (filamin A)
- TAGLN2 (transgelin 2)
- TPM1 (tropomyosin 1)
- WNT5A (Wnt family member 5A)
- JAG1 (jagged canonical Notch ligand 1)
- PLCB3 (phospholipase C beta 3)
- SDC1 (syndecan 1)
- MBNL2 (muscleblind like splicing regulator 2)
- KYNU (kynureninase)
- NAE1 (NEDD8 activating enzyme E1 subunit 1)
- MMP3 (matrix metallopeptidase 3)
- SLC25A13 (solute carrier family 25 member 13)
- MSH6 (mutS homolog 6)
- DMAC2L (distal membrane arm assembly component 2 like)
- ADIRF (adipogenesis regulatory factor)
- CLC (Charcot-Leyden crystal galectin)
- ANXA1 (annexin A1)
- MAFF (MAF bZIP transcription factor F)
- ID3 (inhibitor of DNA binding 3)
- INAVA (innate immunity activator)
- PDGFRA (platelet derived growth factor receptor alpha)
- JPT1 (Jupiter microtubule associated homolog 1)
- CCN1 (cellular communication network factor 1)
